Organism: Homo sapiens
Source: Enrichr library LINCS L1000 Chem Pert
Set type: genes differentially expressed after treatment with a drug or compound
Resource: https://clue.io/

Up-regulated or higher (18):
- ABCA1 (ATP binding cassette subfamily A member 1)
- ALDOB (aldolase, fructose-bisphosphate B)
- AMZ2 (archaelysin family metallopeptidase 2)
- ANKRD12 (ankyrin repeat domain 12)
- APBB2 (amyloid beta precursor protein binding family B member 2)
- B3GALT1 (beta-1,3-galactosyltransferase 1)
- BBS4 (Bardet-Biedl syndrome 4)
- BNC2 (basonuclin zinc finger protein 2)
- CASKIN2 (CASK interacting protein 2)
- CD81 (CD81 molecule)
- CD84 (CD84 molecule)
- CLN3 (CLN3 lysosomal/endosomal transmembrane protein, battenin)
- CR2 (complement C3d receptor 2)
- DCUN1D4 (defective in cullin neddylation 1 domain containing 4)
- EP300 (EP300 lysine acetyltransferase)
- GYS1 (glycogen synthase 1)
- PTK2B (protein tyrosine kinase 2 beta)
- USP14 (ubiquitin specific peptidase 14)

Down-regulated or lower (19):
ACOT7 AGXT AURKA BBIP1 BEX4 CAPN10 CEP104 COL4A3 DLEC1 FAM149B1 FAM234B IL22RA1 KCNJ16 MFNG MTCL1 PPP2R5D TALDO1 TANC2 ZNF821

Gene list: CPC008 HT29 6H-chlorpromazine-10.0
